# UBE3B

Organism: Homo sapiens
Source: CM4AI KOLF21J CRISPRi Gene Perturbation Atlas, Harmonizome

Up-regulated genes (253):
ACKR2 ADAM20 ADAM21 ADAT3 ADGRG5 AGPAT5 AKNAD1 ALOXE3 ANGPTL3 ANKRD60 ANXA10 ARMCX2 ASCL2 ASCL3 ATP8B4 BEAN1 BMP5 BZW2 C10orf105 C1orf50 C20orf204 C2orf78 C6orf118 CACNA1S CAPN3
CASQ1 CATSPERD CCDC187 CCIN CCR9 CD200R1L CD36 CD8A CD96 CDH17 CENPT CFAP299 CHAT CHCT1 CLDN5 CLIC3 CORO6 COXFA4L3 CPLX3 CPLX4 CPSF4L CREB1 CRYBA4 CTAGE1 CXCR6
CYP26C1 CYP2C18 DBF4B DEFB107A DEFB134 DNAJC16 DROSHA DRP2 EDEM1 EFCAB3 ENTPD8 ENTREP1 EOMES ERCC2 ERMN ERVV-1 FBXO40 FGF7 FGFBP1 FIP1L1 FNDC1 GALNTL5 GATA4 GCNT3 GGA2
GIP GJC2 GNL3 GNRHR GOLGA6L4 GOLGA8T GPR61 GPR85 GRAPL GRIFIN GSTM2 H2AC1 H2BC1 HES4 HHIPL2 HLA-DQB2 HLA-G HMMR IL18 IL18R1 IL5 IL6 IL9R INCENP INSM1
IQCF1 ITGA8 ITGB2 IZUMO4 JAK3 KISS1 KLHL31 KLHL6 KLK6 KLLN KRTAP10-5 LAMB4 LANCL3 LDLRAD2 LGALS2 LHX9 LMOD2 LNP1 LRRC42 LVRN MAJIN MAP1LC3C MCEE MICALL2 MIF4GD
MORF4L2 MUC5B MUC6 MYBPHL MYO7A MYOM2 MYOM3 MYOZ2 NACA2 NAT2 NLRP14 NOL4 NPAS4 NRGN NTMT2 OCM ODF2 OGFR OR1R1 OR4D10 OR51B5 ORC4 OSBPL8 OTOA P2RY6
PARP6 PAX6 PAX9 PCDH8 PCDHAC2 PCDHGA12 PDE6C PIK3R6 PKP1 PLA2G10 PLA2G12B PLK5 PLXND1 POPDC2 POTEI PRDM6 PRND PROX2 PRR29 PRSS55 PSD PTP4A1 RACGAP1 RAET1E RAG2
RBM24 RD3 RGS12 RINT1 RNF113B RP1 RS1 RUNX3 SACK1A SACK1H SAXO3 SCHIP1 SCNN1B SCRT1 SELENOF SHISA3 SHISA8 SLC26A4 SLC2A2 SLC30A2 SLC39A4 SLC7A9 SLC9A6 SMCO3 SMIM5
SP7 SPACDR SPIC SPINK13 SPINK8 SPINT4 SPMIP7 SQOR SRARP SRGAP3 ST6GALNAC1 STK10 TAF9B TAT TBX21 TBXA2R TCTN3 TF TGM2 THPO THSD8 TMEM245 TMEM271 TMEM40 TMPRSS7
TNFRSF13B TNNI2 TOR1B TPPP2 TRIM31 TRIM55 TRIM67 TSPAN9 TTLL10 TUT7 TYSND1 UBD UGP2 VPS53 VXN WNK4 XKR3 ZAR1 ZAR1L ZC3H11B ZEB2 ZFP3 ZMYND15 ZNF254 ZNF705A
ZNF831 ZNF879 ZPBP
